Organism: Homo sapiens
Source: Enrichr library Sciplex Drug Perturbation Signatures 2025
Set type: genes differentially expressed after treatment with a drug or compound
Resource: https://jaspar.elixir.no/

Up-regulated or higher (499):
ABCA8, ABCB10, ABCC4, ABCC5, ABHD2, ABHD5, ABI2, ACSM3, ACVR1, ADAMTS14, ADAMTS6, ADD1, ADGRB3, ADGRE2, ADGRV1, AGAP1, AHCTF1, AHI1, AKIRIN1, ALDH1A2, ALG13, ALG3, ANK3, ANKMY2, ANO10,
ANXA11, AP2B1, APPBP2, ARHGAP11B, ARHGAP15, ARHGEF12, ARHGEF2, ARID4B, ARL8B, ARPP19, ASH1L, ATAD2, ATG9A, ATP11B, ATP11C, ATP2B1, ATP6V1A, BABAM2, BACH2, BAZ1A, BAZ2A, BCKDHB, BCL2L1, BCL6, BDP1,
BICD1, BLVRB, BLZF1, BMP2K, BNIP3L, BRIP1, BRWD1, CADM2, CALB1, CALU, CAMKMT, CAPN7, CAPZA2, CASP9, CCAR1, CCDC91, CCNY, CDC16, CDC42, CDCP1, CDK8, CEMIP2, CEP152, CFAP161, CHD1L,
CHD9, CHEK2, CHFR, CHID1, CHLSN, CHPT1, CHST11, CLASP2, CLCN5, CLIP2, CLTCL1, CNKSR3, COG5, COMT, COPB1, COX5A, CPED1, CR1L, CRADD, CREB3L2, CREBRF, CREM, CRK, CRPPA, CRTAC1,
CSTB, CTCFL, CYFIP2, CYREN, CYRIB, DCAF13, DDX10, DEAF1, DEK, DENND1A, DGLUCY, DIAPH1, DLG5, DMD, DNAH8, DNAJC6, DPP8, DTD1, E2F3, EEF2K, ELP4, EP400, ERI1, EXOC6B, FAM120A,
FAM120B, FAM133B, FAM184A, FBXL13, FHIT, FLNA, FNDC3B, FOXJ3, FOXK1, FRYL, FYB1, GABBR1, GALNT10, GALNT5, GALNT6, GATAD2B, GCNT2, GDF15, GMPR, GOLGA2, GPATCH8, GPHN, GPR137, GRAMD4, GSE1,
GTF2H3, GYPE, H2BC15, HAUS6, HBE1, HBG1, HBG2, HDAC4, HECTD4, HELZ, HIBCH, HILPDA, HMBOX1, HS3ST3A1, HSDL2, IFNAR1, IL6ST, INVS, IP6K1, ITGA2B, ITGB3BP, IWS1, JARID2, JMJD1C, JMY,
KATNBL1, KCMF1, KCTD13, KDM6A, KEL, KIAA0753, KIAA1958, KIF13B, KIF5B, KLHL22, KLHL29, KMT2C, KMT2E, KNTC1, KPNB1, KRT18, KRT8, KTN1, LARP1, LATS1, LCORL, LIMK2, LNX1, LRCH3, LRP10,
LRP12, LRRC4B, LTBP1, LYL1, MACC1, MACO1, MAF1, MAN1A1, MAP1B, MAP2K5, MAP3K20, MAPKAP1, MAPRE2, MARCHF1, MARCHF8, MBNL2, MBTD1, MDC1, MDH1, MEF2A, MEF2C, MEGF8, MICU1, MIPOL1, MITF,
MOB1B, MORF4L2, MPP2, MRPS6, MRTFA, MYH10, MYH9, MYO18B, MYO19, MYO1D, MYO3B, NAA25, NAV1, NBAS, NBEAL1, NCAM2, NCOA6, NCOA7, NCOR1, NDST1, NDUFV3, NEMF, NF1, NFIB, NGLY1,
NOSTRIN, NPRL3, NR3C1, NRIP1, NSMCE2, NSUN6, NUP153, OR8A1, ORAI2, PA2G4, PACS1, PARD3, PCDHB16, PCM1, PCMT1, PCSK6, PDCD6IP, PDS5A, PDSS2, PEDS1, PEX14, PFKFB3, PGRMC2, PHF3, PHIP,
PIBF1, PICALM, PIGL, PIGU, PIK3CB, PIP5K1A, PIP5K1B, PITX1, PJA2, PKM, PLEC, PLIN3, PMEPA1, POU6F2, PPARGC1B, PPIP5K2, PPM1E, PPME1, PPP1R12A, PPP1R16B, PRAME, PRKAR2A, PRKAR2B, PRKCB, PRKCI,
PRKN, PRKRIP1, PRNP, PRPF6, PSMA1, PSMB3, PSMD1, PSMD12, PSMD5, PSME3IP1, PSPH, PTBP3, PTGES2, PTPN11, PURB, PWWP2A, QTMAN, R3HDM2, RAB10, RAB11FIP1, RAB6A, RABGAP1L, RAD51B, RAP1B, RARS1,
RBM33, RBM5, RBPJ, RDH10, RELN, RHAG, RHOBTB3, RHOC, RICTOR, RIPOR3, RNF216, RNFT2, RPL14, RPL32, RPL7L1, RPL8, RPS27, RPS6KC1, RREB1, RRP36, RSU1, RUNX1, SACS, SAMD4A, SASH1,
SBF2, SCAND3, SENP1, SENP7, SEPTIN6, SEPTIN9, SERTAD2, SETD5, SF1, SF3B1, SH2B1, SIL1, SLC23A1, SLC25A37, SLC2A13, SLC35D4, SLC35E3, SLC44A2, SLC44A5, SLCO2B1, SMAP1, SMARCA5, SMIM44, SMURF1, SMYD3,
SNCA, SND1, SNX1, SNX3, SOD2, SORBS1, SORT1, SOS1, SPATS2, SPC24, SPG7, SPNS1, SSH2, ST7L, ST8SIA6, STAU2, STIM1, STK40, STYXL1, SUMF1, SUMO2, SUSD1, SUSD6, SYCP2L, SYMPK,
SYNGAP1, SYNJ2, TAB3, TAF7, TANK, TARS1, TAX1BP1, TBK1, TBL1XR1, TBXAS1, TCF12, TCFL5, TEC, TENT5A, TEX10, TGFB1, THOC2, TIMP1, TLK1, TLN1, TMCO1, TMEM164, TMEM267, TMEM65, TMOD1,
TNFAIP8, TNPO3, TNRC6A, TOP6BL, TP53BP1, TPGS2, TRAM1, TRHDE, TRIM24, TRIM27, TRIM33, TRIP12, TTBK2, TTC28, TTC3, TUBB6, TUBD1, TUSC3, TUT4, TXNIP, TXNRD1, UBAC1, UBE2H, UBE2J2, UBE2N,
UBE4A, UBR2, UPF1, USP21, USP32, USP4, USP40, USP8, VASP, VEGFA, VEZT, VPS13B, VPS13C, VPS41, VPS54, VPS8, VRK2, VWDE, WASF2, WDPCP, WDR70, WEE1, XPOT, XRRA1, XXYLT1,
YIPF4, YLPM1, YME1L1, YTHDF2, YWHAZ, ZBTB38, ZCCHC7, ZFPM2, ZMIZ1, ZMYM4, ZNF207, ZNF277, ZNF431, ZNF445, ZNF496, ZNF521, ZNF562, ZNF609, ZNF627, ZNF74, ZNF791, ZNF850, ZNFX1, ZSCAN21

Down-regulated or lower (498):
AATF, ABCC1, ABHD3, ABL1, ABO, ACACA, ACSL3, ACSS2, ACTN4, ADAM10, ADAM17, AFG2A, AK1, AKAP11, ANKRD11, ANKRD13C, ANKS1A, AP2S1, AP3B1, ARHGAP12, ARHGAP18, ARHGEF6, ARID1B, ARL15, ARL6IP6,
ARMH3, ASAP1, ASCC2, ASH2L, ASL, ATF7IP2, ATP13A3, ATP1B3, ATP2A2, AZIN1, BBX, BCAT1, BCOR, BCR, BMPR1A, BRAF, CALR, CANX, CAPZA1, CARD11, CCDC138, CCDC88A, CD151, CD63, CDC123,
CDC27, CDC42BPA, CDC42SE2, CEBPZ, CENPE, CENPF, CENPP, CEP192, CEP350, CEP85L, CHCHD10, CHCHD2, CHD7, CLIC4, CLIP1, CMC1, CMSS1, CNOT10, CNTNAP2, CORO2A, CREBBP, CRKL, CSDE1, CSE1L, CSNK1G2,
CSNK2A2, CTBP2, CTSC, CUL1, CXXC5, CYP20A1, DARS1, DCAF10, DCAF6, DCAF7, DDHD1, DDX46, DENND4C, DHDDS, DIDO1, DIP2B, DLK1, DNA2, DNAJB6, DNAJC11, DNMT3B, DPF2, DST, DTL, DYNC1H1,
DYRK1A, E2F2, ECE1, ECI1, EHBP1, EIF1, EIF3H, EIF3J, EIF4B, EIF4G1, EIF4G2, ELOF1, ELOVL5, EMP3, ENO1, ENSA, EPC2, EPN2, EPRS1, EPS15, ESYT2, ETV6, EYA3, EZH1, EZH2,
EZR, FAF1, FAM168A, FAM171A1, FAM178B, FAM222B, FANCA, FASN, FBXO11, FBXO42, FDFT1, FDPS, FGF13, FKBP5, FNBP1, FTL, FUCA2, FXYD5, FYCO1, GABPB2, GABRE, GAPDH, GART, GATAD2A, GBE1,
GCN1, GDA, GFOD1, GGPS1, GLUL, GLYR1, GNB1, GOLM2, GPATCH4, GPBP1L1, GPHRA, GSK3B, GSPT1, GSR, GYS1, HDAC1, HERC4, HIF1A, HIRA, HMGA1, HMGCR, HMGCS1, HNRNPA2B1, HNRNPC, HNRNPM,
HNRNPU, HOOK3, HP1BP3, HSP90AA1, HSP90AB1, HSP90B1, HSPD1, HSPG2, IARS1, IGF2BP3, IL27RA, INSIG1, INTS9, IRF3, KANSL1, KCNAB2, KDM2A, KDM3B, KDM4B, KHDRBS1, KIAA0586, KIF2A, KIF2C, KMT2A, KNL1,
KPNA6, KRI1, LARP1B, LARP4, LBR, LDLR, LDLRAD3, LEPROT, LIN28B, LIN9, LMBR1, LONP1, LRP8, LRPPRC, LRRC8B, LSG1, LTN1, LYN, MACF1, MAD1L1, MAML2, MAP2K1, MAP3K3, MAP3K5, MAPK1,
MAPK6, MAST2, MAVS, MBNL1, MDK, MDN1, MED12, MED13, MED13L, MEIS2, MELK, MGAT5, MIDEAS, MKI67, MKLN1, MLXIP, MND1, MOCOS, MON2, MSI2, MSN, MTF2, MTG2, MTHFD1L, MTHFR,
MUSK, MVD, MYCBP2, MYO9B, NACA, NCKAP1, NCOA1, NCOA3, NDC1, NDE1, NDUFB2, NEDD4L, NETO2, NFATC2IP, NFATC3, NFIA, NIBAN1, NMU, NOL9, NOLC1, NR2C2, NR2F6, NR6A1, NRDC, NSD3,
NT5C2, NUP155, NUP205, NUP210, NUP214, NUP98, OCIAD1, OGA, OGDH, OPA3, ORC3, OSBPL9, OTUD7B, OXNAD1, P2RX1, PACSIN2, PAFAH1B1, PAICS, PCBP2, PCDH9, PCLAF, PCMTD1, PCNT, PDCD11, PDE8A,
PDLIM5, PHACTR4, PHB2, PHKB, PHTF1, PHYKPL, PI4KA, PIAS1, PIEZO1, PIK3C2A, PKIB, PLD3, POLG2, POLR2A, POM121C, POTEF, POU2F1, PPA2, PPM1F, PPM1G, PPP1R9B, PPP2R5A, PPP2R5C, PRC1, PRKAA1,
PRMT3, PRP4K, PRPF40A, PSMB7, PTGES3, PTPN7, PTPRA, PTPRS, PUM2, PUS7, QPCTL, QPRT, QRICH1, QSER1, R3HDM1, RAB27A, RABEPK, RAD18, RALY, RASSF3, RBBP4, RBFOX2, RBL1, RBM15, RBM6,
RBMX, RCC1, RDH11, RERE, RFWD3, RHOT1, RLF, RMND1, RNASE1, RNASE3, RNF111, RNF115, RNF121, RNF130, RORA, RPL12, RPL15, RPL23A, RPL27A, RPL28, RPL30, RPL31, RPL38, RPN2, RPS15,
RPS24, RPS5, RPS8, RPSA, RSBN1L, RSL1D1, RTF1, RTN4, RUFY2, RUVBL2, SAMSN1, SCARB1, SCD, SCFD2, SCLT1, SCMH1, SCN9A, SELENOF, SET, SETD2, SETX, SFPQ, SGMS1, SH3D19, SKAP2,
SLC16A1, SLC1A5, SLC25A12, SLC25A13, SLC25A17, SLC25A21, SLC25A33, SLC38A2, SLC6A8, SLC7A5, SLC9A1, SMAP2, SMG6, SNAP29, SPATS2L, SPIDR, SPOP, SREBF2, SRP72, SRPK1, SRRM2, SSBP2, ST3GAL3, STAG2, STAT3,
STAT5A, STAT5B, STAT6, STAU1, STIL, STXBP5, SUGP2, SUPT3H, TAF15, TAF2, TANC2, TAOK3, TAPBP, TCAIM, TCERG1, TFRC, TIAM2, TIMM44, TJP1, TKT, TM9SF3, TMEM131, TMEM245, TMEM38B, TMEM39A,
TOR1AIP1, TP53BP2, TPX2, TRAPPC11, TRPC4AP, TRPM7, TSC22D2, TTC7B, TUBB, TXNRD2, TYW1, UBE2L3, UBP1, UBR5, UHRF2, UPF3A, UQCRH, USO1, USP34, VAPA, VCL, VDAC1, VKORC1L1, VMP1, WAC,
WDFY2, WRN, WSB1, WWOX, XKR3, XPO1, XPO7, XYLB, YARS1, YEATS2, YIF1B, ZBTB11, ZBTB35, ZKSCAN1, ZMYND8, ZNF318, ZNF586, ZNF621, ZNF83, ZNRF1, ZNRF3, ZRANB2, ZRANB3

Gene set: K562 CUDC-101 100NM 24H
